Gene set: A549 FASUDIL 100NM 24H
Species: Homo sapiens
Database: Enrichr library Sciplex Drug Perturbation Signatures 2025
Set type: genes differentially expressed after treatment with a drug or compound
Resource: https://jaspar.elixir.no/

Up-regulated or higher (499):
ACLY, ACTG1, ACTN4, AGR2, AKR1B1, AKR1B10, AKR1C1, AKR1C2, AKR1C3, ALDH3A1, ALG12, ALMS1, AMIGO2, ANKH, ANKLE2, ANO6, ANP32B, ANXA1, ANXA4, AOPEP, AP1S3, AP3B1, APRT, ARHGAP11B, ARHGAP32,
ARHGDIA, ARID1A, ARID1B, ARIH1, ARL2BP, ARMC9, ARRB2, ASH1L, ASPH, ASPM, ASXL2, ATAD2, ATAD5, ATL2, ATL3, ATP2B1, ATP5F1B, ATP8B1, ATXN7L1, AXL, B3GALNT2, B9D1, BICD1, BRCA1, BRI3BP,
BRIP1, BSG, CAB39L, CACNA2D1, CACNB4, CALM1, CALR, CAVIN1, CBX3, CCDC150, CCDC18, CCNK, CCT3, CDR2, CEACAM6, CEMIP2, CENPE, CENPF, CENPP, CEP164, CEP20, CERT1, CGGBP1, CHCHD3, CHMP2A,
CLPTM1, CLYBL, CMIP, CNNM1, CNTN1, COA1, COL27A1, COL5A2, COPB1, COPB2, CORO1B, COX6A1, COX8A, CPNE4, CRTC3, CSNK2A2, CST3, CSTPP1, CTBP2, CUX1, DCBLD2, DCDC2, DCLK2, DDX11, DDX42,
DDX50, DDX52, DEK, DENND1A, DENND5B, DERL1, DHCR7, DIDO1, DLG1, DLGAP3, DMXL2, DNA2, DNAJC11, DNMT1, DOCK7, DST, DSTN, DTD1, DYNC1LI2, ECT2, EEF2, EEF2K, EGFR, EIF1, EIF3B,
EIF3I, EIF3K, EIF4B, EIF4G3, EIF5AL1, ELOVL6, EMP3, ENC1, ENSA, EPDR1, EPHX1, ERICH1, EXOC6B, EXT1, FADS2, FAM107B, FARSB, FASN, FCF1, FCHSD2, FIGN, FLNB, FLOT1, FOXM1, FTH1,
FTL, GALNT10, GALNT14, GALNT15, GAPDH, GAREM1, GCNT2, GIGYF2, GINS1, GLIS3, GNAQ, GNB1, GNPDA1, GPAT3, GPC1, GPC6, GPHN, GPS2, GSE1, GSPT1, GTF3C1, GTPBP4, H3-3B, H4C3, HACD3,
HDAC2, HDAC4, HDGF, HECTD4, HIPK2, HMOX1, HNRNPU, HPRT1, HSD17B11, HSP90AA1, HSPA5, IARS1, IGF2BP1, IGF2BP2, IGFBP4, IGSF3, ILF3, INTS10, ISG20L2, JAK1, KANTR, KCTD15, KDM2A, KIF14, KIF16B,
KIF20B, KIF21A, KIF2C, KIF4A, KITLG, KMT2C, KPNA2, KPNA3, KPNB1, KRIT1, KRT18, KRT7, KRT8, KRT81, KYNU, LAPTM4A, LARP1, LARS1, LDAH, LIN54, LIN9, LMAN1, LOC112694756, LRP10, LRPPRC,
MACF1, MAML2, MAML3, MAP2K1, MAP2K4, MAP3K13, MAP7, MARCHF2, MARK2, MARK3, MBNL1, MBTD1, MCM4, MED13L, MED27, MGST1, MGST3, MMS22L, MORC4, MRC2, MRPL12, MRPL33, MTCL2, MTG2, MTIF2,
MYCBP2, NARS2, NAT8, NCAPD2, NCAPD3, NCAPG, NCAPG2, NCOA3, NCOA6, NDC1, NDUFAF2, NDUFB10, NEDD4L, NEMF, NEO1, NFATC2IP, NFX1, NHLRC2, NIN, NOC2L, NOL11, NOL9, NOP58, NPLOC4, NSD2,
NTRK3, NUAK2, NUDCD1, NUDT19, NUMA1, NUMB, NUP205, NUP214, NUP62, OLA1, OPA3, ORC3, ORC5, OSBPL10, OTUD4, P3H4, PABPC1, PAFAH1B1, PBX3, PCBP2, PCNX4, PCSK7, PDE4D, PDIA4, PDIA6,
PDK4, PDS5A, PDZD8, PFKP, PFN1, PGRMC1, PHB2, PHGDH, PKM, PLCB1, PLEC, PLEKHA7, PLIN3, PLPP2, PMS1, POLA1, POLA2, POLDIP3, POLR2A, POLR2L, PON3, PPP1CA, PPP2R5E, PPP3CA, PPP4R3B,
PRELID1, PRKCA, PRKDC, PRR11, PRRC2B, PSMA3, PSMA7, PSMC4, PSMD11, PTGES3, PUM1, PYGB, QKI, RABGAP1L, RABL6, RAD21, RAD51C, RAI1, RANBP2, RAP1GDS1, RASA2, RBFOX3, RBM14-RBM4, RDX, RECQL,
RFC2, RFWD3, RFX2, RFX3, RGS12, RNF43, RORA, RPL15, RPL23, RPL27, RPL30, RPL37A, RPL38, RPLP1, RPN2, RPRD2, RPS19, RPS23, RPS29, RPS5, RPS7, RRP7A, RSL1D1, RTN3, RTN4,
S100A10, S100A4, SCAMP2, SCAMP3, SCAMP5, SDF2, SEC11A, SEC14L1, SEMA3A, SERBP1, SERP1, SETD2, SFPQ, SH2D4A, SIMC1, SIPA1L3, SKA2, SKAP2, SLC15A4, SLC23A1, SLC25A21, SLC27A2, SLC29A3, SLC2A6, SLC31A1,
SLC35B4, SLC35D1, SLC35F3, SLC35F6, SLC38A9, SLC3A2, SLC67A1, SLF1, SMC1A, SMCHD1, SMIM44, SND1, SNRNP70, SNX17, SOAT1, SOX9, SPATS2, SPIDR, SPPL2A, SPPL3, SPSB1, SPTY2D1, SRBD1, SRSF4, STAT1,
STK24, SUCLA2, TAC4, TAF2, TAF4B, TAGLN2, TASP1, TBC1D22A, TBC1D5, TENT4B, TERF2, THEM4, TIMM13, TIMM17B, TIMM50, TJP1, TK1, TLK1, TLN1, TMEM120B, TMEM164, TMEM181, TMPO, TNFRSF12A, TNFRSF1A,
TNFRSF21, TOP3A, TOX3, TPM3, TRIM28, TTC21B, TTLL10, TUBA1B, TUBA4A, TUBGCP2, TXN2, UACA, UBA2, UBAP2L, UBC, UBE2G1, UBE3D, UBL4A, UBR3, UGDH, URM1, USP37, VDAC1, VGLL3, VIM,
VKORC1L1, VPS13B, VPS29, VPS35, WDHD1, WDR27, WDR36, WWTR1, XRCC4, XRCC6, YLPM1, ZBTB1, ZC3H3, ZFAND3, ZMAT4, ZNF143, ZNF367, ZNF43, ZNF609, ZNF680, ZNRF3, ZRANB3, ZSWIM6, ZWILCH

Down-regulated or lower (500):
AATF, ABCC1, ABCC3, ABCC4, ABTB3, ACTR3, ADAMTS10, AGFG1, AGO2, AHI1, AHNAK2, AIFM2, AKAP12, AKAP13, ALDH1A1, ANK3, ANKRD44, ANO10, ANTXR1, ANXA2, AP1G1, AP2B1, APPBP2, ARF4, ARFGAP3,
ARFGEF1, ARFGEF2, ARHGAP12, ARHGAP18, ARHGAP21, ARHGAP26, ARHGEF28, ARL15, ARL4C, ARRB1, ARSD, ASAP1, ATE1, ATP6V0A1, ATRX, ATXN3, B4GALT1, BABAM2, BAIAP2L1, BASP1, BCAP29, BCAS3, BCL9L, BIRC6, BLTP1,
BLVRB, BMERB1, BMPR1A, BMPR1B, BMPR2, BRAF, BRWD1, BTBD9, BTG1, CA12, CACNA1D, CADPS2, CAMKMT, CAPZA1, CBFA2T2, CCDC92, CCND1, CD44, CDC42BPA, CDK19, CEP350, CEP95, CFH, CHD1, CHD9,
CHGB, CHN1, CKAP5, CLASP1, CLCN7, CLU, CNTNAP3B, COL4A3, COL4A4, COP1, CP, CPLANE1, CPLX2, CSNK1A1, CYP24A1, CYRIB, CYSTM1, DAPK1, DARS1, DCAF7, DDX56, DENND11, DGKD, DGKH, DHRS3,
DHX32, DHX34, DNAAF9, DNASE1, DNM1, DOCK1, DPP8, DSCAML1, EEF1A1, EFNA5, EGR1, EHBP1, EIF4G2, ELF3, ELL2, ELMOD3, EMP2, ENAH, EP300, EPB41L1, EPN2, EPS8, ERBIN, ERC1, ERC2,
ERMP1, ERRFI1, EWSR1, EXOSC5, EYA4, EZR, FAF1, FAF2, FAM222B, FARP2, FARS2, FAT1, FAU, FBXL17, FBXO11, FBXO21, FBXW11, FBXW8, FDPS, FGB, FHIT, FMN1, FN1, FNDC3B, FOXP1,
FRK, FRMD3, GALNT11, GATAD2B, GBE1, GDNF, GNAI1, GOLM1, GPATCH1, GPATCH8, GPCPD1, GPR135, GPRC5A, GPRIN3, GSK3B, GSR, HDAC8, HDLBP, HEATR5B, HERC1, HLTF, HM13, HOMER2, HPCAL1, HSP90B1,
HSPA9, HUWE1, IGF1R, IGF2BP3, IGSF1, IL1R1, IMMP2L, IMMT, IPO9, IREB2, IRS2, ITGA6, ITGB1, ITGB5, ITPRIPL2, KAT6A, KATNBL1, KCMF1, KCNT2, KDM5B, KHDRBS1, KIF13A, KIF13B, KIFC3, KLF5,
KLHL28, KMT2E, KPNA6, LAMP1, LDLR, LGR4, LIMCH1, LIN28B, LITAF, LMAN2, LPGAT1, LPP, LRMDA, LRRC28, LTBP1, MAP3K14, MAP3K20, MAP4, MAP4K3, MCPH1, MCU, MDM2, MED13, MEF2A, MEGF8,
MEGF9, METTL15, MFSD11, MKI67, MKLN1, MLLT3, MLXIP, MOSMO, MPG, MSI2, MTDH, MTFR1, MTUS1, MUC5AC, MUC5B, MYADM, MYH10, MYH9, MYO1D, MYO6, N4BP2L2, NBEA, NBEAL1, NCOA1, NCOR1,
NCOR2, NDUFS1, NDUFS8, NEDD9, NFAT5, NINL, NPAS2, NPTN, NQO1, NR1D2, NR3C1, NR4A1, NR4A2, NR5A2, NRCAM, NRG1, NRP1, NSD3, NT5C2, NTN4, NUFIP2, P4HB, PALLD, PANK2, PAPPA,
PAWR, PBX1, PCDH9, PCDHB16, PCNX1, PCNX2, PDE10A, PDE7A, PDE8A, PDIA3, PDXK, PHACTR4, PHC3, PHF20, PHIP, PHLDB2, PHYKPL, PIAS1, PICALM, PIK3C2A, PIKFYVE, PIR, PKIG, PLCB4, PLCH1,
PLEKHA5, PLEKHM1, PLPP1, PLS1, PM20D1, PMEPA1, POC1B, POTEF, PPARG, PPIA, PPP1R9A, PRPF3, PRPF31, PRXL2A, PSD3, PSEN1, PSME4, PTBP3, PTGR1, PTPN11, PTPN12, PTPRG, PTPRK, PTPRM, PUM2,
QRICH1, R3HDM1, RAB10, RAB11FIP3, RAB3GAP2, RAB6A, RACK1, RALY, RAP1GAP2, RAPH1, RARRES1, RASSF3, RB1CC1, RBBP8, RBM3, RBM39, RBM6, RBMS1, RERE, REV3L, RHEB, RHOBTB1, RHPN2, RILPL1, RLF,
RNF115, RNF145, RNF149, RNF213, ROBO1, RPH3AL, RPL19, RPL34, RPL4, RPS8, RRAS2, RSF1, RSPO3, RUSC2, SBF2, SCRN1, SEC13, SEC31A, SEC61A1, SENP6, SEPTIN6, SERPINE1, SERTAD2, SESTD1, SETD5,
SETDB1, SGMS1, SH3KBP1, SH3PXD2B, SHANK2, SHLD1, SHTN1, SIN3A, SKIL, SLC11A2, SLC22A3, SLC25A16, SLC45A4, SLC4A7, SLC7A11, SMAD2, SMAD3, SMC6, SMURF2, SMYD3, SNAP25, SOS1, SPATA7, SPC25, SPECC1,
SPIRE1, SPTBN1, SQSTM1, SRGAP1, SSH1, SSH2, STAT6, STK39, STT3B, STX1A, SULF2, SUPT6H, SVIL, SYAP1, SYNRG, SYT1, SYT17, TACC1, TACC2, TALDO1, TANK, TAOK1, TASOR, TAX1BP1, TBC1D8,
TBK1, TBL1XR1, TBX18, TFCP2, TFPI, TGFBR2, THRB, THSD4, THSD7A, TLN2, TMBIM6, TMC7, TMCC1, TMED10, TMEM117, TMOD3, TNPO1, TNRC18, TNRC6A, TNRC6B, TOM1L1, TPM1, TPM4, TPR, TPT1,
TRA2A, TRERF1, TRIO, TRIP12, TRPM7, TTC19, TTC28, TUG1, TUT7, TXNRD1, UBAP2, UBE2E2, UBE3A, UBN2, UBR4, UGCG, UNC13B, UPF2, USP24, USP25, USP53, USP8, UTRN, VAC14, VCP,
VGLL4, VMP1, VPS13C, VPS35L, VPS54, VRK2, VSIG10, VWA8, WAC, WDR26, WDR41, WDR43, WDR59, WDR72, WNK1, WSB1, WWOX, YIPF4, YWHAE, ZBTB20, ZC3H7B, ZFAND6, ZKSCAN1, ZNF331, ZNF438
